# Human CD4+Tlyphocytes 29 years vs 40 years GSE62373 aging:172

Organism: Homo sapiens
Source: Enrichr library Aging Perturbations from GEO
Set type: genes differentially expressed between older and younger samples
Resource: http://www.ncbi.nlm.nih.gov/geo/

Up-regulated or higher (291):
MXRA5, SUPV3L1, NME4, ZNF185, LAG3, CFD, ANPEP, G0S2, KLF9, STRN3, KDM5D, MCOLN2, PADI4, PFKFB3, CEBPD, CCL5, TMEM167A, IFI30, GRAP2, VENTX, CCL20, CCL2, UTS2, IFI44, XRCC1,
SERPINB6, UPB1, DEFB123, S100A9, TRPC6, RASGEF1B, TAF1D, CCL3, GLRX5, PTGDS, TOGARAM2, GZMB, PERP, PURB, LY86, DDIT3, PDK4, LILRA3, FBP1, TIMP4, PLGRKT, FAM43A, CEP85L, SC5D, YPEL2,
CENPV, HOXB1, TDRKH, EIF1B, RPS4Y1, TTTY15, CMTM8, MRPS22, CYP1B1, EIF5A, SLC6A12, H2AC18, OR4C13, GDPD5, SNORD36A, CCT8, TRAIP, PER1, AFMID, CST7, RPL14, MILR1, HOXA6, RNASE6, HES1,
SESN3, HPCAL4, CHPT1, BASP1, METTL5, NINJ1, OLR1, MSANTD4, MGC72080, CLDND2, HS3ST3A1, STARD3NL, YIF1A, FCGRT, CBR1, ZNF75D, CCNH, GABARAPL1, LAIR2, ACTA2, IL1B, RPPH1, PPFIBP2, SV2A, IFI27,
RTL6, TTF2, PPP1R15A, NUDT2, GSTM3, EPDR1, SLC39A8, RAB33A, EFHC2, PLD6, HOPX, GBP5, MDGA1, CSTA, ID2, ADIRF, GPR143, F13A1, RETN, CTSW, HLA-DRB1, MGMT, SH2D1B, ETS2, LGALS2,
DDT, RPL22L1, CLEC10A, KYNU, MARCO, NOD2, PLAAT3, C19orf38, TMEM14A, SPINK2, KLHDC2, MYB, IGFBP3, CLEC7A, CD14, HLA-DPB1, PCP4, TNFRSF21, CHST2, ABHD1, LENEP, SDE2, MINPP1, HECA, RASD1,
USP9Y, FBXO8, KRT73, TMEM91, ADM, PRKCQ-AS1, OSM, GSTT1, DNASE1L3, SLC49A4, HOXB2, NPTX2, AHSA2P, NRGN, RPL7, EIF1AY, EEF1G, LOC100507562, SNORA25, CEBPB, SUCLG2, PEX6, SIPA1L3, NFU1, LY6E,
GLOD5, IFNGR1, HMOX1, LOC101928370, KRT17, RPL26, BAIAP2L2, LAMTOR3, PNMA8A, DUSP16, DNAJC15, RSPH3, DDX3Y, FLOT1, TCEA3, GBA1LP, JUN, EPHA1, ITPKC, KCTD10, NTPCR, OSER1, FHIP2A, TMEM25, TMED1,
IGFBP7, CRIPAK, RNASE2, KRT1, FPR1, FOSB, DAD1, SUPT3H, GTF2H4, TMEM52B, EGR2, TAX1BP3, MRPL50, TMEM14B, MCEMP1, TARBP1, DYNLT1, H2AX, CCDC69, MAGOH, HLA-G, FUZ, AQP12A, CALHM6, COXFA4L3,
RPS4Y2, KLHL24, MCTS1, CD48, IFITM3, CRYBB2, FOLR3, CD99, THBS1, NACA4P, BTBD10, KLRB1, FCER1A, CENPN, NAPSB, SLC7A5, CMC2, RANBP9, EPB41L3, S100A8, ATP5PO, MTX3, TAMALIN, IRF8, PROK2,
CEP70, CYSTM1, BSCL2, SLC31A2, MTLN, CAPNS2, IFNGR2, ALDH2, RAB31, ANAPC16, MS4A6A, CD300LF, TNFSF13B, GPR132, CCL3L1, DENND6B, ELOVL4, SIPA1L2, NDUFS5, IER3, DAO, RADX, ZNF101, RAB32, CCL3L3,
SLC25A4, IGFLR1, EBPL, TMEM88, HSPA12B, EID2, TSPAN32, S100A12, MAFB, FAM162A, TRIB1, LEPROT, CFP, SMAD7, IFT25, CHCHD2

Down-regulated or lower (309):
CLCN7, ATXN7L2, CHURC1, PHYHD1, NOTCH1, ARID3B, PTK2, TBCK, BRCA2, LRFN4, GPR160, METTL13, PPP1R18, NBPF7P, TMEM200A, NOL9, FBXL8, ITGA4, SEC61A1, KIF20B, DEFA1, CX3CR1, IL17RA, TNFSF10, TPGS2,
SH3YL1, MRPS31, GIMAP4, CBX6, INSL5, SLC2A14, PELP1, FN3KRP, TMEM204, ACTR1A, RIPK1, ZNF223, GAS1, STAT1, MUM1, SLC25A30, SYT3, M6PR, BAGE3, RASA2, ST13, CDHR3, UBASH3A, ZNF641, KPNA2,
GMCL1, ENOPH1, SLBP, NCKAP1L, FLNB, SEC16A, ENDOG, SLFN5, TMEM131, CTCF, THEMIS, LOC338620, WWC3, WDR11, UBE3C, CCDC138, JAK1, MAPDA, TFDP1, AMD1, LRWD1, TMEM254, NLRC3, SRPK1, ST6GALNAC1,
RAD21, RESF1, CCDC137, KRT19, INTS1, NOMO1, CERS5, MC1R, XIST, RSF1, DEFA1B, NOMO3, CBX1, PRPF6, SNAP47, KIF5B, COX19, USP5, PAGE4, ISG15, PLEKHA1, XRCC5, TRIM32, XRN2, PIK3R4,
NLRP2, TRPV2, KLHL3, TCFL5, HNRNPUL2, SEC62, SPSB2, RASGRP2, RNF175, SEPHS2, PCSK5, FGFBP2, TRIB3, G3BP1, ZNF404, HP1BP3, ZNF324B, ATIC, GBP1P1, GNAI3, COTL1, ZNF480, CFLAR, APPBP2, XPOT,
ACTN1, ELAPOR2, CRLF3, FADS2, OXSM, MSC, RALA, GNG8, DDX49, RAB29, SPTAN1, CLEC16A, GZMH, MTHFD1, EDA2R, ITPRIP, INPPL1, TXLNA, TM7SF3, NOLC1, USP53, PARP1, NDUFB5, HES4, INTS8,
CCNC, SHISA2, LAPTM4B, LYRM7, STYXL1, MCM4, CPSF1, TPM3P9, EXOC3, SNORD46, SNORD13, CDCA7L, RNU11, RIC8B, SCGB1A1, CARD11, TRANK1, GTF2H3, LPAR6, SRSF7, CD248, SOCS2, LRRFIP1, TOMM34, CAND1,
DBNDD1, LDLRAP1, USP10, PYGB, HNRNPH1, TMX1, SAC3D1, CAMP, STK38, MED16, MTHFR, COG6, MFF, GLS, DAPK3, RPA1, MFSD11, AFF1, IL6R, PRKX, ESYT1, KBTBD11, HDGFL3, EDEM1, CR2,
ARHGAP45, ZNF433, CLASP2, SEC23B, PRPSAP2, ANP32AP1, DOCK8, PRMT7, ADTRP, CNN2, N4BP2, SOX8, SIRAL2, TMED10, CPSF2, ANGEL1, IRF1, ST6GALNAC6, PARN, DEFA3, B3GNT2, HLTF, LCN2, TXNRD1, FBLN5,
LRRC8D, TTC17, LMOD3, CNN3, PPP1R2C, STT3B, GPR18, GCSAM, MED4, DOCK9, ANKDD1A, FKBP4, RAF1, VPS13C, CDKAL1, MFHAS1, AP1M1, STXBP3, COG8, CCR10, PPP1R13B, ADAT1, RTKN2, NCAPH, RFX1,
HIBCH, ZNF69, TRIM52, MDFIC, PAXIP1, NDFIP2, ACAD10, TRIP11, CD2AP, TXK, MS4A5, TCHP, YWHAZ, WDR1, TTLL12, NAPRT, GTF2IP1, TCEA1, SNHG5, HCP5, IDH3A, BTN3A2, TMEM43, BOP1, KLHL22,
IPO8, GBP4, TMEM63A, PUDP, ATP11B, LDB1, BCL9L, MED24, PLEKHM3, BAP1, CDCA7, CCT6A, EPC2, DPYD, STRADB, AIFM3, OXNAD1, SPATA20, CCR4, CEP120, TXLNG, MYH10, TIMM22, PLCG1, KHNYN,
CALHM2, GVINP1, TBC1D23, RHPN1, MAT2B, H4C1, SAMHD1, DPEP3, GPA33

Study: GSE62373
